Gene list: CPD002 PC3 24H-isocarboxazid-10.0
Species: Homo sapiens
Database: Enrichr library LINCS L1000 Chem Pert
Set type: genes differentially expressed after treatment with a drug or compound
Resource: https://clue.io/

Up-regulated or higher (56):
- POP5 (POP5 ribonuclease P/MRP subunit)
- ALG12 (ALG12 alpha-1,6-mannosyltransferase)
- PLCE1 (phospholipase C epsilon 1)
- KCNQ2 (potassium voltage-gated channel subfamily Q member 2)
- SLC38A6 (solute carrier family 38 member 6)
- AASS (aminoadipate-semialdehyde synthase)
- ALDH1A3 (aldehyde dehydrogenase 1 family member A3)
- CLN8 (CLN8 transmembrane ER and ERGIC protein)
- PRDX2 (peroxiredoxin 2)
- MARS1 (methionyl-tRNA synthetase 1)
- ARHGAP19 (Rho GTPase activating protein 19)
- CAND1 (cullin associated and neddylation dissociated 1)
- ITFG2 (integrin alpha FG-GAP repeat containing 2)
- PATJ (PATJ crumbs cell polarity complex component)
- NOP14-AS1 (NOP14 antisense RNA 1)
- ATP6V0C (ATPase H+ transporting V0 subunit c)
- COG2 (component of oligomeric golgi complex 2)
- POU3F2 (POU class 3 homeobox 2)
- CDH17 (cadherin 17)
- AAK1 (AP2 associated kinase 1)
- HHLA1 (HHLA1 neighbor of OC90)
- SLC38A7 (solute carrier family 38 member 7)
- EIF4B (eukaryotic translation initiation factor 4B)
- CASC3 (CASC3 exon junction complex subunit)
- IGHM (immunoglobulin heavy constant mu)
- SNAPC3 (small nuclear RNA activating complex polypeptide 3)
- DNAJC15 (DnaJ heat shock protein family (Hsp40) member C15)
- FBLN2 (fibulin 2)
- CPD (carboxypeptidase D)
- SQLE (squalene epoxidase)
- ULK2 (unc-51 like autophagy activating kinase 2)
- CYP1A2 (cytochrome P450 family 1 subfamily A member 2)
- DNTTIP2 (deoxynucleotidyltransferase terminal interacting protein 2)
- NRXN3 (neurexin 3)
- SLC30A10 (solute carrier family 30 member 10)
- KIF15 (kinesin family member 15)
- COCH (cochlin)
- CCND2 (cyclin D2)
- PODXL (podocalyxin like)
- CACNG4 (calcium voltage-gated channel auxiliary subunit gamma 4)
- ARHGAP35 (Rho GTPase activating protein 35)
- BRD3OS (BRD3 opposite strand)
- ST8SIA2 (ST8 alpha-N-acetyl-neuraminide alpha-2,8-sialyltransferase 2)
- PRPF18 (pre-mRNA processing factor 18)
- SLC29A1 (solute carrier family 29 member 1 (Augustine blood group))
- EPS15 (epidermal growth factor receptor pathway substrate 15)
- CNPPD1 (cyclin Pas1/PHO80 domain containing 1)
- APEH (acylaminoacyl-peptide hydrolase)
- KHDRBS1 (KH RNA binding domain containing, signal transduction associated 1)
- LILRB3 (leukocyte immunoglobulin like receptor B3)
- PLSCR2 (phospholipid scramblase 2)
- GRK6 (G protein-coupled receptor kinase 6)
- BBX (BBX high mobility group box domain containing)
- ASMTL (acetylserotonin O-methyltransferase like)
- POLR3F (RNA polymerase III subunit F)
- ABHD6 (abhydrolase domain containing 6, acylglycerol lipase)

Down-regulated or lower (118):
- ABCG1 (ATP binding cassette subfamily G member 1)
- ABR (ABR activator of RhoGEF and GTPase)
- ABRAXAS2 (abraxas 2, BRISC complex subunit)
- ACAT1 (acetyl-CoA acetyltransferase 1)
- ACAT2 (acetyl-CoA acetyltransferase 2)
- ACOX3 (acyl-CoA oxidase 3, pristanoyl)
- ADAM5 (ADAM metallopeptidase domain 5 (pseudogene))
- ADCY9 (adenylate cyclase 9)
- ADM (adrenomedullin)
- ADSS2 (adenylosuccinate synthase 2)
- AKR1C1 (aldo-keto reductase family 1 member C1)
- AKT2 (AKT serine/threonine kinase 2)
- ARHGAP35 (Rho GTPase activating protein 35)
- ARHGEF18 (Rho/Rac guanine nucleotide exchange factor 18)
- ARMH3 (armadillo like helical domain containing 3)
- ATP2B1 (ATPase plasma membrane Ca2+ transporting 1)
- ATXN10 (ataxin 10)
- ATXN7L1 (ataxin 7 like 1)
- AUP1 (AUP1 lipid droplet regulating VLDL assembly factor)
- B4GALT3 (beta-1,4-galactosyltransferase 3)
- BACE2 (beta-secretase 2)
- BCAT2 (branched chain amino acid transaminase 2)
- BDH2 (3-hydroxybutyrate dehydrogenase 2)
- BECN1 (beclin 1)
- BMAL1 (basic helix-loop-helix ARNT like 1)
- BMP7 (bone morphogenetic protein 7)
- BTBD3 (BTB domain containing 3)
- BTK (Bruton tyrosine kinase)
- CACNB1 (calcium voltage-gated channel auxiliary subunit beta 1)
- CACNB2 (calcium voltage-gated channel auxiliary subunit beta 2)
- CASP5 (caspase 5)
- CCDC25 (coiled-coil domain containing 25)
- CCDC33 (coiled-coil domain containing 33)
- CCDC40 (coiled-coil domain 40 molecular ruler complex subunit)
- CCDC81 (coiled-coil domain containing 81)
- CCL5 (C-C motif chemokine ligand 5)
- CDC6 (cell division cycle 6)
- CDH3 (cadherin 3)
- CEP135 (centrosomal protein 135)
- CEP57 (centrosomal protein 57)
- CEP83 (centrosomal protein 83)
- CERS4 (ceramide synthase 4)
- CGGBP1 (CGG triplet repeat binding protein 1)
- CHEK1 (checkpoint kinase 1)
- CISD1 (CDGSH iron sulfur domain 1)
- CLCN7 (Cl-/H+ antiporter 7)
- CLDN18 (claudin 18)
- CMAS (cytidine monophosphate N-acetylneuraminic acid synthetase)
- COASY (Coenzyme A synthase)
- COL4A6 (collagen type IV alpha 6 chain)
- COL8A1 (collagen type VIII alpha 1 chain)
- COLGALT2 (collagen beta(1-O)galactosyltransferase 2)
- COPS7A (COP9 signalosome subunit 7A)
- COPS7B (COP9 signalosome subunit 7B)
- COPS8 (COP9 signalosome subunit 8)
- CORO1A (coronin 1A)
- CXCR4 (C-X-C motif chemokine receptor 4)
- DAPK2 (death associated protein kinase 2)
- DCP1A (decapping mRNA 1A)
- DCPS (decapping enzyme, scavenger)
- DDX19A (DEAD-box helicase 19A)
- DEPDC5 (DEP domain containing 5, GATOR1 subcomplex subunit)
- DHRS2 (dehydrogenase/reductase 2)
- DLEC1 (DLEC1 cilia and flagella associated protein)
- DNAH17 (dynein axonemal heavy chain 17)
- DNAJC2 (DnaJ heat shock protein family (Hsp40) member C2)
- DNAJC4 (DnaJ heat shock protein family (Hsp40) member C4)
- DOCK6 (dedicator of cytokinesis 6)
- DRD1 (dopamine receptor D1)
- DTX3 (deltex E3 ubiquitin ligase 3)
- DUSP3 (dual specificity phosphatase 3)
- DYRK1B (dual specificity tyrosine phosphorylation regulated kinase 1B)
- E2F2 (E2F transcription factor 2)
- EGOT (eosinophil granule ontogeny transcript)
- EHMT1 (euchromatic histone lysine methyltransferase 1)
- ELAVL1 (ELAV like RNA binding protein 1)
- FAM163A (family with sequence similarity 163 member A)
- FDFT1 (farnesyl-diphosphate farnesyltransferase 1)
- GFI1B (growth factor independent 1B transcriptional repressor)
- GJB3 (gap junction protein beta 3)
- GNG11 (G protein subunit gamma 11)
- GNG12 (G protein subunit gamma 12)
- GP2 (glycoprotein 2)
- GTSE1 (G2 and S-phase expressed 1)
- GUCY1B1 (guanylate cyclase 1 soluble subunit beta 1)
- H2AC11 (H2A clustered histone 11)
- HLA-DRA (major histocompatibility complex, class II, DR alpha)
- HMGCR (3-hydroxy-3-methylglutaryl-CoA reductase)
- HYOU1 (hypoxia up-regulated 1)
- IFNA2 (interferon alpha 2)
- INPP1 (inositol polyphosphate-1-phosphatase)
- KCND2 (potassium voltage-gated channel subfamily D member 2)
- KHDC4 (KH domain containing 4, pre-mRNA splicing factor)
- LHX1 (LIM homeobox 1)
- LSR (lipolysis stimulated lipoprotein receptor)
- MISP (mitotic spindle positioning)
- NR3C1 (nuclear receptor subfamily 3 group C member 1)
- NSUN6 (NOP2/Sun RNA methyltransferase 6)
- OR10J1 (olfactory receptor family 10 subfamily J member 1)
- OXA1L (OXA1L mitochondrial inner membrane insertase)
- PIN1 (peptidylprolyl cis/trans isomerase, NIMA-interacting 1)
- PNLIPRP2 (pancreatic lipase related protein 2 (gene/pseudogene))
- PRB1 (proline rich protein BstNI subfamily 1)
- PRKACA (protein kinase cAMP-activated catalytic subunit alpha)
- PSMC6 (proteasome 26S subunit, ATPase 6)
- PTGER4 (prostaglandin E receptor 4)
- PUM2 (pumilio RNA binding family member 2)
- RAB3GAP1 (RAB3 GTPase activating protein catalytic subunit 1)
- RAB4A (RAB4A, member RAS oncogene family)
- RAI14 (retinoic acid induced 14)
- RARB (retinoic acid receptor beta)
- RASGRF1 (Ras protein specific guanine nucleotide releasing factor 1)
- RRP12 (ribosomal RNA processing 12 homolog)
- ST3GAL6 (ST3 beta-galactoside alpha-2,3-sialyltransferase 6)
- TMEM109 (transmembrane protein 109)
- TSPAN6 (tetraspanin 6)
- WDR83OS (WD repeat domain 83 opposite strand)
- ZNF586 (zinc finger protein 586)
